# Cytomegalovirus Hcmv Nasal Turbinate GSE152114 1

Organism: Homo sapiens
Source: Enrichr library RNAseq Automatic GEO Signatures Human
Set type: genes differentially expressed between conditions of a GEO RNA-seq study

Up-regulated or higher (250):
ABCA3, ABHD16A, AC012314.1, AC012314.2, AC012314.3, AC012314.4, AC012314.5, AC012314.6, AC013264.1, AC026248.1, AC087163.2, AC093063.2, ADAR, AIDA, AL109923.1, ALPK1, ANGPTL4, ANKRD37, AP5B1, APOBEC3F, APOL1, APOL2, APOL3, APOL4, APOL6,
ATF3, ATP10D, ATXN7, BAK1, BATF2, BBX, BLVRA, BST2, BTBD8, BTN3A1, BTN3A3, C19orf12, C1R, C1S, C5orf15, CALCOCO2, CARINH, CASP1, CASP7, CCSAP, CD274, CD40, CH17-478G19.2, CH507-9B2.4, CIITA,
CIMAP1B, CMTR1, CSPG4P11, CSRNP2, CTD-2510F5.6, CTNNBL1, CXCL10, CXCL11, CXCL9, DENND5A, DIPK1A, DNAJA1, DNAJC1, DNAJC25-GNG10, DNPEP, DOC2B, DTX3L, DUOX2, DYNLT1, EFL1P1, EGR1, EIF2S2P4, EIF4E3, ELMO2, ELOVL7,
ENDOD1, EPB41L5, ERAP2, ETV7, FAM117B, FAM124A, GBP1, GBP1P1, GBP2, GBP3, GBP4, GBP5, GBP6, GBP7, GSDMB, GSDMD, GTPBP1, GZMB, H1-0, H2BC19P, H4C15, HAPLN3, HCG4, HELZ2, HLA-B,
HLA-DMB, HLA-DOA, HLA-E, HSPA6, ICAM1, IDO1, IFI27, IFI30, IFIT5, IFITM1, IL15RA, IL18BP, IL22, IRF1, IRF8, IRF9, JAK2, KCNK13, KIF3A, KLF9, KLHDC7B, KRT18P4, KYAT3, LAP3, LIFR,
LNPEP, LSR, LTA4H, MAP3K8, MAT2B, MCUB, MDP1, MITD1, MMAA, MORN2, MSR1, MSRB1, MT2A, MTCP1, MTHFR, NLRC5, NOS2, NPIPB9, NUB1, OAS3, OGA, OGFR, OPTN, PANX1, PARP11,
PARP14, PARP9, PCDHAC1, PDE6D, PHC3, PLAAT4, PMAIP1, PML, PMS2P9, PPM1J, PRF1, PSMA2, PSMA4, PSMB10, PSMB8, PSMB9, PTK2B, PTPRA, QRFP, RALGAPA1P1, RBCK1, RBMXL1, RGPD3, RGPD5, RHBDF2,
RHOU, RMC1, RMDN3, RNF114, RNF19B, RNF213, RNF31, RORB, RP11-108K14.8, RP11-1348G14.1, RP11-50D9.1, RP11-514P8.6, RP11-529K1.3, RP11-624L12.1, RP11-638I2.10, RPL23AP25, RPS3AP6, RRAGC, S1PR3, SAMD9L, SAMHD1, SECTM1, SEMA4F, SERPINB9, SFMBT2,
SGCB, SLC12A7, SLC15A3, SLC25A30, SLC35A1, SLC44A1, SLC51A, SMG1P3, SNTB2, SNX14, SOCS3, SP100, SP110, SSPN, STAT1, STAT2, STX11, STX17, STXBP1, SYT9, TAP1, TAP2, TAPBP, TCAF1, TCAF2,
TDRD7, TESK2, TGM2, TLDC2, TMEM38B, TPI1P1, TRAFD1, TRAPPC11, TRIM21, TRIM25, TRIM56, TRIM69, UBE2L6, UBR2, UHMK1, VAMP5, VPS9D1, WARS1, XRN1, XXBAC-BPG246D15.9, ZC3HAV1, ZFP36, ZNF699, ZNFX1, ZNRF2

Down-regulated or lower (250):
ABCC9, AC000089.3, AC007325.2, AC008810.1, AC112497.1, ADAMTS1, ADAMTS18, ADAMTS5, ADAMTS9, ADGRG1, ADRB2, AFAP1L1, AGR2, AL135745.1, ALPK3, ALPL, AMIGO2, ANGPT2, ANGPTL2, ANKRD36B, ANO1, ANPEP, APLNR, AQP5, ARHGAP18,
ARHGAP9, ARL4C, ATOH8, ATP12A, B3GNT6, CA10, CALD1, CALML5, CAPNS2, CAV1, CCL5, CCN2, CFTR, CHD3, CHML, CLCA4, CLLU1-AS1, CLTB, COL12A1, COL15A1, COL17A1, COL7A1, COTL1, CRACR2B, CSGALNACT1,
CSTA, CTAGE15, CTB-134H23.2, CXCL1, CXCL12, CYP1A1, CYP24A1, CYP2A13, CYP2B7P, CYP2F1, DBN1, DEFB4A, DIPK1B, DKK1, DMBT1, DOCK6, DSG3, DST, DTX4, DUSP7, ECM1, EIF2B2, EIF3CL, ELOVL6, ENG,
ENTPD1, EPB41L1, ERN2, ESM1, EXOC3L2, FABP4, FAIM2, FAM3D, FBLIM1, FBXW10B, FGFBP1, FGFR2, FHOD1, FILIP1, FILIP1L, FJX1, FMC1-LUC7L2, FOXN1, FOXS1, FSCN1, FST, FZD4, GASK1B, GGT1, GOLGA8K,
GPR4, GRIN2A, H4C14, HDGF, HECW2, HEY1, HMGCS1, HNRNPA1P67, HPDL, HR, HSPA12B, IGFN1, IGKV2D-28, IL36G, INHBB, IRS1, ITGA5, ITPKB, KCNE3, KDR, KIT, KITLG, KLHL2P1, KLK7, KRT13,
KRT14, KRT16P2, KRT16P6, KRT24, KRT4, KRT5, KRT78, KRT81, LAD1, LAMA4, LDB2, LOC102724560, LRRC32, LRRC70, LY6D, LYPD3, LYVE1, MCAM, MCF2L, MCM2, MCM7, MDFI, MGLL, MME, MMP1,
MMP10, MMP12, MMP7, MRGPRF, MUC2, MYC, MYCN, MYEOV, MYLK, MYOCD, NAV3, NDST1, NEDD8-MDP1, NES, NHERF2, NKX1-2, NOTCH4, NOVA2, NPR1, NRARP, NRP1, NT5DC2, OIT3, PALMD, PAPPA,
PCDHGC4, PCSK9, PDLIM7, PHLDB1, PI3, PLS3, PLXND1, PPP1R14B, PRB2, PRKAR1B, PRR5-ARHGAP8, PRSS23, PRSS3, PTHLH, PYCR1, RAMP2, RAP1GAP, RAPGEF3, RASGRF2, RASIP1, RASSF2, RGCC, RGS5, RIN1, RP11-146B14.1,
RP11-51F16.8, RPL23AP24, RPSA2, S100A4, SACK1D, SEMA6B, SERPINB5, SERPINB7, SGIP1, SGK1, SH3TC2, SLC12A2, SLC15A2, SLC16A9, SLC26A7, SLC38A5, SMTN, SPARC, SPDEF, SPECC1L-ADORA2A, SPRR3, STAB1, STC1, SULT1E1, SYT7,
TAS2R14, TBX6, TFRC, TGFB1I1, TGFBI, TM4SF18, TMEM213, TMEM97, TMPRSS11A, TMPRSS11D, TMPRSS11F, TMPRSS13, TONSL, TRIM16, TSPAN18, TSPAN8, UGT1A7, UNC13D, UPK3BL1, USH1G, VGLL3, WNK2, ZMYND8, ZNHIT6, ZYX

Study: GSE152114
